# JAK1_activemutant_61_GSE18239

Organism: Homo sapiens
Source: Enrichr library Kinase Perturbations from GEO
Set type: genes differentially expressed after knockdown, knockout, mutation or overexpression of the named gene
Resource: http://www.ncbi.nlm.nih.gov/geo/

Up-regulated or higher (300):
EIF2AK2 PURB NSUN5 MAP4K1 CIZ1 ERMARD CLSTN1 CYB5R3 CPSF7 INPP5E BBS1 RAB24 CERK AUP1 ZNF600 PARP6 MADD TSR1 GSDMD B2M RPS28 ASPHD2 PNPLA6 TAF1C SGF29
SFXN3 PML PPIP5K1 TBC1D9B UBE2D3 LOC339803 MYCBP2 DNPEP SLC35B4 PNISR CD302 TTC17 MVB12A IFI44 METAP2 LENG9 PPP6R2 GCN1 GON4L PRKCB TUBGCP4 AARS2 DROSHA ATP13A1 TMEM181
SENP3 RMP64 SHFL HNRNPU JAK1 SLC37A3 TLN1 MSTO1 CENPBD1P PROSER1 RUSF1 BTN3A1 TGIF2 ZNF496 PSMB1 DUS1L REX1BD SORL1 MMS19 TRAF3IP2 PATZ1 PBXIP1 ARFGAP2 IFT27 VAMP8
TFE3 GNL2 LY75 ERCC6L2-AS1 POGLUT1 L3HYPDH RIPOR2 CTSK PABPN1 SFI1 FUS GGT1 ANKRD44 ZNF580 MARS1 CYCS NFIC TIMM10 DHX37 RGL2 IFI35 LOC202181 SIGMAR1 RDH5 ARIH2
ALG13 HLA-F MSANTD2 ARF1 SUPT6H SLC25A28 MAVS OTUB1 PDPR DNAJC1 HLA-A PARP12 SAMD9L PPIA PACS2 ADAR SMARCC2 IRF7 CAPZB SH2B2 ANKRD54 LARP4B ZNF862 HLA-C TGOLN2
MAP4 ZXDC TNFRSF14 CCDC32 ALDH16A1 ALKBH3 TBC1D13 TRIM38 RASA4 ARHGAP4 XPO6 SULT1A2 PPARGC1B LAP3 SLC67A1 DGCR8 ENGASE SPPL2B ERICH1 UBA7 KIAA0930 MYO15B SIN3B TAFAZZIN GDI1
GGA3 PDIA3 AP1G2 GPSM1 PRRC2A NSUN4 JAK2 ALG12 PTGR3 ABCF1 DDX60 OS9 ACAP3 DNAL1 IKBKB PMS2P1 TEP1 ZMYM4 PRMT2 MLH3 IFIT2 PHF20L1 ANAPC1 CHD9 RPL23AP7
CAD ITPA UTRN CIAO1 GOLGA2 DTX3L IRF9 VARS2 TMEM231 TZMP1 RAB5B RASGRP2 NCOA7 DPEP2 FRA10AC1 RPS23 IFITM3 SRPRB SGSM3 PARP9 ZNF135 ZBTB4 SP100 NPHP4 NSD3
TELO2 SNRNP35 EVL XAF1 MTRR ORMDL1 SPG21 ERCC1 AKAP11 TAS2R8 TRRAP SGSM2 HTRA2 WASH3P SIDT1 RIPK1 NOP14 MRPS25 IPO4 DDX49 FLVCR1 TYSND1 SP110 PPIL2 MORC2-AS1
NAA40 DYDC2 EIF1AX CAMTA2 FAAH CDK10 XPC PCYOX1L FHOD1 KCTD7 NAPA CCPG1 SENP6 SYK EP400 NYNRIN EIF4A1 TMCO4 RAB8A DAGLB AP2A2 LOC100288152 PMPCA RPF2 LGALS8
CLK2 FBRSL1 MKNK1 LMF2 LOC100129104 C2CD2 TIGD1 HNRNPA2B1 BOD1L1 IFIH1 FLJ32154 CARINH HMCES ZNF669 TYK2 ITPR1 AEN SULT1A1 DDHD2 SLC38A1 MX1 TSLIG3B TCTA SHLD2 QTRT1
TRIM44 CREBZF TMEM42 HGS TSPOAP1 SRM MDN1 DENND4B MRPL52 SLC20A2 RAB34 NIT2 MLKL DVL2 IFI6 SZT2 STAP2 ATR ODF2L ZMYM6 MZF1 DUSP22 ISG15 NSMCE4A STAT1

Down-regulated or lower (300):
AASDH, ABHD17B, ACBD5, ACOT8, ACP1, AFTPH, AGGF1, AGL, AKAP8L, ANAPC10, ANGEL2, AP3M1, API5, APOBEC3G, APOM, APOOL, ARF5, ARSI, ARSK, ASB7, ATG14, ATP5PB, ATP6AP2, ATP6V1C1, B3GNT2,
BBS10, BECN1, BORA, BUD31, CAMK2N2, CAND2, CCDC174, CCDC28B, CCDC93, CCNH, CCT4, CD2AP, CD300LD-AS1, CD6, CDC23, CDC27, CLIC4, CLTA, CNOT2, CNOT9, CRBN, CRLF3, CSRNP2, CSTF2, CTDSPL2,
DBR1, DBT, DCLRE1B, DENND4A, DLEU1, DNAJA2, DNAJB1, DNAJC18, DNAJC8, DOCK7, DPF2, DPH5, DUSP16, DUSP18, DYNLRB1, EBP, EEF1B2, EEF1E1, EIF4B, ELK4, EP300-AS1, EXOC5, FAABTP, FAM117B, FAM222B,
FANCG, FBXO30, FBXO42, FBXW7, FERRY3, FGD6, FIGNL1, FNBP1, FXR1, GAR1, GDAP2, GJD3, GLTP, GNAI3, GPN1, GPN2, GPR137C, GRB2, HACE1, HAUS2, HAX1, HCCS, HMGB2, HMGCR, HOXC12,
IDH1-AS1, IFI27L1, IGHG1, IMMP1L, IQCB1, IVNS1ABP, JADE1, JRKL, KATNA1, KCNC3, KDM4A, KLHL11, KLHL28, KLHL7, KMT5A, KPNA6, LAMTOR3, LARS2, LOC100505609, LOC100506100, LOC286191, LRR1, MAML1, MARF1, MED4,
METTL9, MGME1, MIB1, MIGA1, MLH1, MMAA, MMP24OS, MORN3, MOSPD2, MRPL47, MRPS11, MRPS22, MSH3, MTMR12, MTUS2, MUTYH, MYH9, NADK2, NBR1, NCAPH2, NCK1, NCOA4, NDE1, NDUFB7, NDUFC2,
NFE2L2, NKAP, NLE1, NOA1, NQO1, NSL1, NTAQ1, NUBP1, NUDT4, NUFIP1, ORC5, OSBPL11, P3H1, PABPC3, PAIP2, PANTR1, PARL, PCED1B-AS1, PDS5B, PFDN2, PI4KB, PITPNA-AS1, PLAGL2, POLR3F, POP4,
PPIG, PPP1R35, PPP2R1B, PPP4R3B, PQBP1, PRPH, PRR11, PTPN11, PTRH2, PUM2, PWWP2A, QSER1, RALGAPB, RALGPS1, RAPGEF2, RAPGEF6, RBM28, RESF1, REST, RIOK2, RMND1, RNF14, RNF146, RNF38, RPL13,
RPL13A, RPL21, RPL22, RPL26, RPL26L1, RPL27, RPL36A, RPL4, RPL6, RPL7A, RPS13, RPS14P3, RPS17, RPS19BP1, RPS2, RPS25, RPS3, RPS7, RPSA, RTF2, RWDD1, SAAL1, SARNP, SARS1, SCD,
SDHAF3, SEC11C, SEM1, SENP5, SEPSECS, SETD1B, SIRT1, SKIC8, SLC23A2, SLC25A24, SLC30A5, SLC30A7, SLC4A1AP, SLC5A3, SLC6A6, SLC71A2, SMCR8, SMG8, SMIM7, SNRNP27, SNRNP40, SNW1, SP3, SPAG4, SRPK1,
SSX2IP, STK17A, STK35, STMP1, STRIP1, STRN, SUPT5H, TAF5, TESK2, TEX14, THOC5, TM9SF3, TMEM245, TOR1A, TOR1AIP1, TPGS2, TRAPPC2L, TRIM13, TRUB1, TUBD1, TXNDC15, UBA52, UBB, UBE3A, UNC13A,
UQCC6, USP12, USP19, USP38, VAMP4, VPS11, WAPL, WDR47, WDR64, WIPF2, YIPF1, ZBTB17, ZC3H13, ZCCHC17, ZNF16, ZNF253, ZNF410, ZNF436, ZNF527, ZNF606, ZNF614, ZNF850, ZNF92, ZRANB1, ZSCAN25

Study: GSE18239
